Organism: Homo sapiens
Source: Enrichr library LINCS L1000 Chem Pert
Set type: genes differentially expressed after treatment with a drug or compound
Resource: https://clue.io/

Up-regulated or higher (114):
- IDS (iduronate 2-sulfatase)
- YARS1 (tyrosyl-tRNA synthetase 1)
- ASNS (asparagine synthetase (glutamine-hydrolyzing))
- CERS6 (ceramide synthase 6)
- ETS2 (ETS proto-oncogene 2, transcription factor)
- STC2 (stanniocalcin 2)
- PROM1 (prominin 1)
- BTG1 (BTG anti-proliferation factor 1)
- ATF3 (activating transcription factor 3)
- N4BP2L1 (NEDD4 binding protein 2 like 1)
- RGS2 (regulator of G protein signaling 2)
- TCF7L2 (transcription factor 7 like 2)
- CFD (complement factor D)
- SGCE (sarcoglycan epsilon)
- INHBE (inhibin subunit beta E)
- HERPUD1 (homocysteine inducible ER protein with ubiquitin like domain 1)
- SLC7A11 (solute carrier family 7 member 11)
- HLA-E (major histocompatibility complex, class I, E)
- IFI27 (interferon alpha inducible protein 27)
- SLC67A1 (solute carrier family 67 member 1)
- FCGBP (Fc gamma binding protein)
- SPATA20 (spermatogenesis associated 20)
- SERPINB1 (serpin family B member 1)
- DDX3Y (DEAD-box helicase 3 Y-linked)
- NTRK2 (neurotrophic receptor tyrosine kinase 2)
- ISG15 (ISG15 ubiquitin like modifier)
- ZMIZ1 (zinc finger MIZ-type containing 1)
- MAP7 (microtubule associated protein 7)
- SLC39A14 (solute carrier family 39 member 14)
- ADGRG2 (adhesion G protein-coupled receptor G2)
- PAN2 (poly(A) specific ribonuclease subunit PAN2)
- IFI6 (interferon alpha inducible protein 6)
- IQGAP2 (IQ motif containing GTPase activating protein 2)
- GARS1 (glycyl-tRNA synthetase 1)
- ASAH1 (N-acylsphingosine amidohydrolase 1)
- ARHGEF2 (Rho/Rac guanine nucleotide exchange factor 2)
- VEGFA (vascular endothelial growth factor A)
- SERPING1 (serpin family G member 1)
- CD55 (CD55 molecule (Cromer blood group))
- IRS2 (insulin receptor substrate 2)
- TPP1 (tripeptidyl peptidase 1)
- BNIP3L (BCL2 interacting protein 3 like)
- NFIL3 (nuclear factor, interleukin 3 regulated)
- WARS1 (tryptophanyl-tRNA synthetase 1)
- PSAT1 (phosphoserine aminotransferase 1)
- INSR (insulin receptor)
- AKR1C3 (aldo-keto reductase family 1 member C3)
- VAT1 (vesicle amine transport 1)
- VAV3 (vav guanine nucleotide exchange factor 3)
- CCNB1IP1 (cyclin B1 interacting protein 1)
- SPINK2 (serine peptidase inhibitor Kazal type 2)
- CBS (cystathionine beta-synthase)
- MAP1LC3B (microtubule associated protein 1 light chain 3 beta)
- ABHD4 (abhydrolase domain containing 4, N-acyl phospholipase B)
- CTSD (cathepsin D)
- GDF15 (growth differentiation factor 15)
- LRRFIP1 (LRR binding FLII interacting protein 1)
- CDKN1C (cyclin dependent kinase inhibitor 1C)
- AARS1 (alanyl-tRNA synthetase 1)
- SARS1 (seryl-tRNA synthetase 1)
- SULT1A1 (sulfotransferase family 1A member 1)
- NDRG1 (N-myc downstream regulated 1)
- GLRX (glutaredoxin)
- CALB1 (calbindin 1)
- PLPP3 (phospholipid phosphatase 3)
- CREG1 (cellular repressor of E1A stimulated genes 1)
- OGT (O-linked N-acetylglucosamine (GlcNAc) transferase)
- GRB10 (growth factor receptor bound protein 10)
- SHMT2 (serine hydroxymethyltransferase 2)
- MAP1B (microtubule associated protein 1B)
- PCK2 (phosphoenolpyruvate carboxykinase 2, mitochondrial)
- NUPR1 (nuclear protein 1, transcriptional regulator)
- SELENOP (selenoprotein P)
- PHGDH (phosphoglycerate dehydrogenase)
- IFRD1 (interferon related developmental regulator 1)
- RHOT1 (ras homolog family member T1)
- IGBP1 (immunoglobulin binding protein 1)
- OLFML2A (olfactomedin like 2A)
- TFF3 (trefoil factor 3)
- IGF2R (insulin like growth factor 2 receptor)
- LMBRD1 (LMBR1 domain containing 1)
- DDIT3 (DNA damage inducible transcript 3)
- EIF4EBP1 (eukaryotic translation initiation factor 4E binding protein 1)
- TPD52L1 (TPD52 like 1)
- CEBPG (CCAAT enhancer binding protein gamma)
- CPD (carboxypeptidase D)
- SNHG32 (small nucleolar RNA host gene 32)
- FYN (FYN proto-oncogene, Src family tyrosine kinase)
- KLF4 (KLF transcription factor 4)
- RNF128 (ring finger protein 128)
- MXI1 (MAX interactor 1, dimerization protein)
- PLAGL1 (PLAG1 like zinc finger 1)
- CTH (cystathionine gamma-lyase)
- FAR2 (fatty acyl-CoA reductase 2)
- MTSS1 (MTSS I-BAR domain containing 1)
- CHAC1 (ChaC glutathione specific gamma-glutamylcyclotransferase 1)
- TSC22D3 (TSC22 domain family member 3)
- ATF4 (activating transcription factor 4)
- ALDH2 (aldehyde dehydrogenase 2 family member)
- LAMP2 (lysosome associated membrane protein 2)
- IGFBP3 (insulin like growth factor binding protein 3)
- PROS1 (protein S)
- CTDSP2 (CTD small phosphatase 2)
- GRN (granulin precursor)
- ICAM1 (intercellular adhesion molecule 1)
- CARS1 (cysteinyl-tRNA synthetase 1)
- RPL31 (ribosomal protein L31)
- SLC30A1 (solute carrier family 30 member 1)
- SAT1 (spermidine/spermine N1-acetyltransferase 1)
- CCPG1 (cell cycle progression 1)
- SQSTM1 (sequestosome 1)
- PDGFD (platelet derived growth factor D)
- TBXA2R (thromboxane A2 receptor)
- TRIB3 (tribbles pseudokinase 3)

Down-regulated or lower (145):
SHCBP1, NCAPG2, TUBG1, RACGAP1, SPARC, TNC, DONSON, TPSAB1, ATAD2, NCAPG, TUBB4B, GNAS, F3, SMAD3, SPON1, UAP1, AURKA, TPX2, CYP4B1, DLGAP5, PBK, TACC3, TMEM97, MYCBP, EBP,
EZH2, DBF4, CCNF, CENPE, MCM10, TIMELESS, PARP2, CCNE2, MCM7, TSPAN8, POLR3K, BMP2, ASF1B, H2BC8, CCNB2, KIF20A, PTMA, HSPA8, STMN1, CEP55, NAA15, UBE2C, MCM6, FOXM1, CDC6,
CENPA, SUV39H1, CDCA3, CNN3, GLIPR1, DTL, TOP2A, GPRC5A, CCL19, TK1, IDI1, MCM5, KIF14, CYP51A1, MKI67, RFC3, UCHL1, FASN, SQLE, BIRC5, CDK2, ANP32E, HSPH1, LAMP5, NUSAP1,
ID1, KIF18B, FEN1, LYPD1, KPNB1, IL7R, MSLN, CDC25A, TUBB2A, RRM1, MSMO1, PRC1, YKT6, GTSE1, HMGCS1, UBE2S, BARD1, LIG1, TPSB2, ESPL1, INSIG1, S100A8, PLK1, RANBP1, H2AX,
MMP1, CCNA2, MAD2L1, ASPM, ZWINT, CHEK2, NEK2, POLE2, TGM2, DCK, DEPDC1, PCLAF, HMG20B, MCM4, PCNA, BUB1, RGS4, RPA3, CBR3, TRMT5, SRM, GINS2, SRSF2, GINS1, WNT5A,
HSPB1, EIF4E, TMPO, MCM2, RRM2, PEA15, ADISSP, LMNB1, TUBB, IGL, CENPU, JPT1, TSPAN13, HMMR, CDC20, KPNA2, TRIP13, TUBB3, MYBL1, CDK1

Gene set: LJP006 HME1 24H-HG-6-64-01-0.37
